BRD-K67561376
Homo sapiens, Harmonizome dataset LINCS L1000 CMAP Chemical Perturbation Consensus Signatures

Set type: small molecule perturbation
Association: gene-small molecule associations by differential expression of gene following small molecule perturbation
Measurement: gene expression by L1000 assay

Increased expression (120):
PFKL, SH3BP5, ELP1, FCGR1A, NRTN, SMG1, PBXIP1, ERICH1, EDF1, ZNF549, KLHL41, DNAJC4, NUP62CL, ZNF711, NEB, CDC14A, IKZF3, TRDN, ADAMTS20, DLK1, TEX12, PCDHB8, TPM3, ACTA1, RARS2,
TBC1D31, DIO2, UTP20, HNRNPA3P1, ADAM30, FBXO11, PRKG1, LGSN, STAMBPL1, ZNF749, COX6A2, GATD3, MYOZ2, TFB1M, MYL2, MYOT, ZNF407, NPY6RP, IDI2-AS1, SLN, GTPBP10, ZNF460, GP5, ZNF208, CASQ1,
ATP2A1, BAD, ACTN2, CD28, KRT84, SLCO5A1, ZNF480, CSRP3, USH2A, BCL11B, CDY1, SYNPO2L, ABITRAM, HILPDA, DUSP3, ATP1B4, PTGDR2, CDH12, BBS4, THAP9, MYLK3, DCAF17, MYBPC2, DDX19A, MYH6,
ZNF174, EXOC6B, DEXI, TXNIP, SLC16A10, TUBBP5, MYEF2, ITGB1BP2, LRRC17, CALCR, ZNF780B, MYH7, DRD3, IGF2BP3, HERC4, AGR2, AFP, TTN, CEP83, COL4A5, TNNI1, RIBC2, ZNF41, FKBP14, DTNA,
DAPK1, LRP2BP, RAD21L1, CACNA1H, RINT1, SPA17, ASCL2, CKM, STIP1, MYBPC1, MRPS2, TLL1, PSG3, DNAI7, VLDLR, CA3, MYO3A, ZNF227, ZNF80, CLGN

Decreased expression (44):
- PTK2 (protein tyrosine kinase 2)
- ALDOA (aldolase, fructose-bisphosphate A)
- MAMLD1 (mastermind like domain containing 1)
- EPHA3 (EPH receptor A3)
- HPRT1 (hypoxanthine phosphoribosyltransferase 1)
- CTNND1 (catenin delta 1)
- SLC67A1 (solute carrier family 67 member 1)
- PTDSS1 (phosphatidylserine synthase 1)
- TBC1D29P (TBC1 domain family member 29, pseudogene)
- CAMSAP2 (calmodulin regulated spectrin associated protein family member 2)
- KIF3C (kinesin family member 3C)
- NOTCH4 (notch receptor 4)
- RAP1GDS1 (Rap1 GTPase-GDP dissociation stimulator 1)
- WBP11 (WW domain binding protein 11)
- BAAT (bile acid-CoA:amino acid N-acyltransferase)
- YWHAZ (tyrosine 3-monooxygenase/tryptophan 5-monooxygenase activation protein zeta)
- ARFGEF1 (ARF guanine nucleotide exchange factor 1)
- TOMM70 (translocase of outer mitochondrial membrane 70)
- TSPAN14 (tetraspanin 14)
- FGF21 (fibroblast growth factor 21)
- KLK10 (kallikrein related peptidase 10)
- NAT2 (N-acetyltransferase 2)
- HACD2 (3-hydroxyacyl-CoA dehydratase 2)
- SLC28A1 (solute carrier family 28 member 1)
- CD180 (CD180 molecule)
- ART4 (ADP-ribosyltransferase 4 (inactive) (Dombrock blood group))
- CCDC7 (coiled-coil domain containing 7)
- TARBP1 (tRNA guanosine 2 -O-methyltransferase TARBP1)
- ADIPOR1 (adiponectin receptor 1)
- TBX6 (T-box transcription factor 6)
- NTRK3 (neurotrophic receptor tyrosine kinase 3)
- CRABP2 (cellular retinoic acid binding protein 2)
- RAB2A (RAB2A, member RAS oncogene family)
- LIMS2 (LIM zinc finger domain containing 2)
- CHST15 (carbohydrate sulfotransferase 15)
- MKNK1 (MAPK interacting serine/threonine kinase 1)
- TMSB10 (thymosin beta 10)
- YWHAB (tyrosine 3-monooxygenase/tryptophan 5-monooxygenase activation protein beta)
- UQCRB (ubiquinol-cytochrome c reductase binding protein)
- APOLD1 (apolipoprotein L domain containing 1)
- INO80D (INO80 complex subunit D)
- ACVRL1 (activin A receptor like type 1)
- PXDC1 (PX domain containing 1)
- HOXD9 (homeobox D9)
